Gene set: GSE249544,GSE249637 8 V 4 TEMOZOLOMIDE HUMAN
Species: Homo sapiens
Database: Enrichr library RummaGEO DrugPerturbations 2025
Study: GSE249544, GSE249637
Set type: genes differentially expressed after treatment with a drug or compound
Resource: https://rummageo.com/

Up-regulated or higher (434):
ERCC6 TRRAP SLC4A3 MED12 BUB3 TNNC1 EIF4G1 ZNF22 CHID1 FANCL PPP3CB CSDE1 ANO1 PLXNA1 WIPF1 GTF2IRD1 NEMP1 YME1L1 NECTIN3 SGMS1 PTK7 MAN1A2 MTMR11 MAP7D1 PARD3
DHX32 PIP4K2C SFTPA2 STK38L DDX50 PREX1 DCBLD2 ANK3 ICMT CS PRTFDC1 STAT2 GHITM EIF3D AP3M1 TRIM24 ATP13A3 TTC3 BMPR2 ZNF25 ASAH2B CENPF SLC16A1 MCU MAP3K20
ZNF485 LIX1L ATF4 HERC4 OBSCN OGDHL WASHC2A CAND1 GCN1 ZNF37A REEP3 ENDOD1 SV2A NSD2 PTGES3 PDIA4 RNF24 KIAA1217 CEP85 RPS24 THNSL1 TAX1BP1 NIBAN2 STAM SLC7A8
ACBD7 MICALL1 SGPL1 SRRT CDKN1B RSRC1 PIK3C2A PHYH GPR158 POLE3 DNAJB12 ITGAV DCHS1 TMBIM6 RASSF2 GASK1B SLC4A2 COPS7A NAP1L1 CYP20A1 PALD1 PBLD GRID1 VIM ECD
TRIB2 ZNF438 CCAR1 ARHGAP12 HNRNPF CADPS2 SREBF2 WAPL PRKDC FZD8 ASCC1 DAB2IP EIF4EBP2 EPC1 MRPS16 FNIP1 NEBL DNA2 CCDC6 ZNF398 PCDHGC3 ZSWIM8 GPD1L NDST2 CSTF2T
ZNF239 DIP2B PRNP ADAMTS14 CCNL1 DDX17 ERGIC1 SPOCK2 SF3B1 TMEM129 MTPAP RAB18 H2BC21 BRIP1 CTNNAL1 VCL ETV5 PLXNB2 SLC1A2 MMP14 FNDC3A AGO3 FARP1 DPYSL3 DOCK1
TET1 PLXDC2 C2CD5 PPP1R3B RUFY2 PRPF38B LRRC20 CTNNA3 FAM13C DCUN1D4 STAT1 ARHGAP21 SLC11A2 NLRP4 ADAM12 MAP4K3 CSGALNACT2 PMS1 MAEA OLFML3 U2SURP DNAJC9 MTOR EWSR1 CUBN
SAR1A RBMS1 HYOU1 IFIT5 DKK1 CELSR2 HECTD1 GNS LRRTM3 UVSSA TYSND1 FOXJ3 MASTL ZNF248 PHLDA1 PPARGC1A SFMBT2 SPTBN1 TMTC3 IFFO1 SLC16A9 SESN3 SEC24C LAMB1 CHCHD1
RPL3 CISD1 NDUFV3 CDC25B PGAP1 KATNAL1 KDM1A ZNF32 PCBD1 CCNY SLC39A12 TACC1 COPA TAC4 HNRNPU MYH9 ADO RNF216 CAMK2G CBX5 CENPB CCDC88A EIF3L PTTG1IP TSPAN14
ZNF487 OTUD1 HSPH1 ESYT1 EDRF1 CSNK1A1 PEG10 ARHGAP22 RBPJ POLR3H RPS6KA3 CDK1 ZNF596 NES OBSL1 ITPR3 SLX4IP WASHC2C INTS1 IGFBP5 ANAPC16 ZNF365 SKIDA1 CLIP2 ZC3H7B
ACBD5 TMEM26 HNRNPH3 ZMAT2 PRP4K P4HA1 YAP1 FOXJ2 PTEN CCT2 COL5A2 ZWINT AKAP11 MSRB2 RALGAPA2 SLC23A1 KAT6B H1-0 EGR2 WAC UTRN CACNB2 DHCR7 DDX3Y IFT57
PTK2 SLC39A14 ZMIZ1 HSPA9 SBF1 AGAP6 SCN4B ECPAS ZFAND4 KIAA1191 TTC21B PPA1 PANK2 HKDC1 DDIT4 CAPRIN1 CHST2 ANXA7 CUL2 NDUFS1 PPP1R12A COL16A1 SOD2 SRSF10 ERCC5
RPP38 USP54 IL15RA NCOA4 SCGB1D1 ANKRD26 PTPRZ1 DVL3 ARID5B KIF2C ATM SEPTIN11 SSR3 KITLG KMT2C BACE2 VPS26A CYCS CTNNA1 GIT2 MICU1 FAM149B1 SLC25A16 CKAP2 ECT2
MFSD6 DDR2 ADGRL3 PIP4K2A COL27A1 RAP2A UBE2D1 RAB1A CHST3 CSNK1E NRBF2 TIMM23 JMJD1C DLG5 REST PARG EIF4A2 CELSR1 ADAMTS9 EPS8 FNDC3B KDELR2 CREM NRP1 SORL1
BMS1 ZMYM4 SENP1 FRMD4A LIN7C SVIL ARFGEF2 MAVS TFAM PLAU C1D IPMK FOXK1 SMARCAL1 PPIF NOP58 NRP2 RPAP3 EFCAB14 ACTR2 MGME1 SLC39A10 RHOBTB1 CCDC50 NCKAP1
IGF2R DDX56 CCDC80 CTSD HYCC1 ARL5B DEPP1 ITGB1 REEP2 BIN1 PPFIBP1 EMP1 MLLT10 SIRT1 MBNL1 AMOTL1 SRSF3 COL13A1 ANXA11 SMOX TIPARP LDHB RTKN2 COG3 RRBP1
HIP1 AMIGO2 VDAC2 DKK3 HACD1 DAZAP2 PA2G4 ZNF33A TMCO1 ZNF436 RANBP6 SLC38A1 NFIB DNAJC1 ABI1 PLPP6 ZEB1 ACSL1 COMMD3-BMI1 DDX23 CCDC7 CYBRD1 SLC2A3 MAPK8 GLS2
AIFM2 CALCRL CCNT1 KIF5B AHNAK SUPV3L1 RASSF4 KIFBP RSU1
